Organism: Homo sapiens
Source: Harmonizome dataset Tahoe Therapeutics Tahoe 100M Perturbation Atlas
Set type: drug perturbation
Association: gene-drug perturbation associations by differential expression of gene following drug perturbation
Measurement: gene expression by RNA-seq

Increased expression (100):
AKAP12 ERRFI1 HSP90AB1 TXNRD1 PABPC1 TFPI2 SLC2A3 TOP2A ENO1 CANX AHNAK NPM1 CSDE1 GNAI3 JMJD1C YWHAZ CALM2 ACTR3 USP34 ARID2 YWHAE MKI67 ACTR2 IPO7 EEF1A1
FMNL2 CD164 ARL6IP1 ELL2 SPAG9 MKLN1 TPX2 TANC2 CCNL1 KIF4A ITPRID2 NAMPT HSP90B1 SERINC3 NGLY1 STAG2 SET CSNK1A1 RPL4 TPM3 PDIA3 PGK1 ATXN2 MACF1 G3BP1
SBNO1 P4HA1 ZFC3H1 TMPO RNMT UBC NIPBL BNIP3L CKAP5 BZW1 HELZ PPME1 NCKAP1 HSPA4 EPRS1 USP9X KPNA4 ATP13A3 TMTC2 TNPO1 HDGF WASHC4 CPNE1 DLGAP5 BUB3
FNIP1 HIVEP2 HNRNPK ERC1 KTN1 FOXO3 DDX5 PRKDC REV1 FXR1 ZBTB1 ERO1A SGO2 SRPK2 RICTOR ARPC2 STC1 ZNF638 MYPN SEPTIN2 PPP1R12A APP PSMA5 TSR1 BPNT2

Decreased expression (100):
- GAPDH (glyceraldehyde-3-phosphate dehydrogenase)
- TMSB10 (thymosin beta 10)
- POLR2A (RNA polymerase II subunit A)
- RPL23 (ribosomal protein L23)
- RAD51B (RAD51 paralog B)
- RPS21 (ribosomal protein S21)
- HSP90AA1 (heat shock protein 90 alpha family class A member 1)
- HLA-B (major histocompatibility complex, class I, B)
- PTMA (prothymosin alpha)
- EEF2 (eukaryotic translation elongation factor 2)
- RPL35A (ribosomal protein L35a)
- OSMR (oncostatin M receptor)
- ACTG1 (actin gamma 1)
- RPS8 (ribosomal protein S8)
- PARP14 (poly(ADP-ribose) polymerase family member 14)
- GNAS (GNAS complex locus)
- RPL37A (ribosomal protein L37a)
- RPL26 (ribosomal protein L26)
- STAT1 (signal transducer and activator of transcription 1)
- THSD4 (thrombospondin type 1 domain containing 4)
- RPLP1 (ribosomal protein lateral stalk subunit P1)
- RPS12 (ribosomal protein S12)
- IFI6 (interferon alpha inducible protein 6)
- CUX1 (cut like homeobox 1)
- ITPR2 (inositol 1,4,5-trisphosphate receptor type 2)
- VIM (vimentin)
- MTHFD1L (methylenetetrahydrofolate dehydrogenase (NADP+ dependent) 1 like)
- CSGALNACT1 (chondroitin sulfate N-acetylgalactosaminyltransferase 1)
- RIMS2 (regulating synaptic membrane exocytosis 2)
- DOCK5 (dedicator of cytokinesis 5)
- RNF213 (ring finger protein 213)
- PKM (pyruvate kinase M1/2)
- TNRC6B (trinucleotide repeat containing adaptor 6B)
- NF1 (neurofibromin 1)
- RPL9 (ribosomal protein L9)
- BASP1 (brain abundant membrane attached signal protein 1)
- AFF3 (ALF transcription elongation factor 3)
- PFN1 (profilin 1)
- NEMF (nuclear export mediator factor)
- RPL34 (ribosomal protein L34)
- RAB7A (RAB7A, member RAS oncogene family)
- POTEF (POTE ankyrin domain family member F)
- PABPN1 (poly(A) binding protein nuclear 1)
- EIF2AK2 (eukaryotic translation initiation factor 2 alpha kinase 2)
- RPS29 (ribosomal protein S29)
- EXT1 (exostosin glycosyltransferase 1)
- NCOA7 (nuclear receptor coactivator 7)
- DDX17 (DEAD-box helicase 17)
- SSH2 (slingshot protein phosphatase 2)
- HMGA1 (high mobility group AT-hook 1)
- EHBP1 (EH domain binding protein 1)
- RUNX1 (RUNX family transcription factor 1)
- EXOC4 (exocyst complex component 4)
- EIF5B (eukaryotic translation initiation factor 5B)
- WDR70 (WD repeat domain 70)
- S100A10 (S100 calcium binding protein A10)
- PDE10A (phosphodiesterase 10A)
- RPS10 (ribosomal protein S10)
- PTMS (parathymosin)
- EGFR (epidermal growth factor receptor)
- RPS4X (ribosomal protein S4 X-linked)
- SMURF1 (SMAD specific E3 ubiquitin protein ligase 1)
- ZNFX1 (zinc finger NFX1-type containing 1)
- KCMF1 (potassium channel modulatory factor 1)
- AGRN (agrin)
- RPS20 (ribosomal protein S20)
- PHLDB2 (pleckstrin homology like domain family B member 2)
- ASH1L (ASH1 like histone lysine methyltransferase)
- FBXO11 (F-box protein 11)
- ARMH4 (armadillo like helical domain containing 4)
- GRAMD1B (GRAM domain containing 1B)
- FUT8 (fucosyltransferase 8)
- PTPRF (protein tyrosine phosphatase receptor type F)
- ZMYND8 (zinc finger MYND-type containing 8)
- DCAF8 (DDB1 and CUL4 associated factor 8)
- GNB1 (G protein subunit beta 1)
- WDR43 (WD repeat domain 43)
- ZMYM4 (zinc finger MYM-type containing 4)
- CNOT4 (CCR4-NOT transcription complex subunit 4)
- AKAP9 (A-kinase anchoring protein 9)
- CREBBP (CREB binding lysine acetyltransferase)
- MEF2D (myocyte enhancer factor 2D)
- ATF4 (activating transcription factor 4)
- LARP1 (La ribonucleoprotein 1, translational regulator)
- BMPR2 (bone morphogenetic protein receptor type 2)
- TLK1 (tousled like kinase 1)
- ETV6 (ETS variant transcription factor 6)
- SCD (stearoyl-CoA desaturase)
- RPL27 (ribosomal protein L27)
- RPS19 (ribosomal protein S19)
- FAF1 (Fas associated factor 1)
- FLNA (filamin A)
- TOPBP1 (DNA topoisomerase II binding protein 1)
- RPS24 (ribosomal protein S24)
- DNAH14 (dynein axonemal heavy chain 14)
- CMSS1 (cms1 ribosomal small subunit homolog)
- BRAF (B-Raf proto-oncogene, serine/threonine kinase)
- HNRNPD (heterogeneous nuclear ribonucleoprotein D)
- TFDP2 (transcription factor Dp-2)
- SUMF1 (sulfatase modifying factor 1)

Gene set: Phenylephrine (hydrochloride)_NCI-H23
Phenylephrine (hydrochloride) perturbation in NCI-H23 cell line (Tahoe Therapeutics)
